Gene list: CPC006 TYKNU 6H-BRD-A36630025-0.35
Species: Homo sapiens
Database: Enrichr library LINCS L1000 Chem Pert
Set type: genes differentially expressed after treatment with a drug or compound
Resource: https://clue.io/

Up-regulated or higher (84):
- TM4SF1 (transmembrane 4 L six family member 1)
- NPFFR1 (neuropeptide FF receptor 1)
- CEP57 (centrosomal protein 57)
- GRK6 (G protein-coupled receptor kinase 6)
- PRCP (prolylcarboxypeptidase)
- AAK1 (AP2 associated kinase 1)
- C11orf71 (chromosome 11 open reading frame 71)
- EIF4B (eukaryotic translation initiation factor 4B)
- NCAPD2 (non-SMC condensin I complex subunit D2)
- SYTL2 (synaptotagmin like 2)
- IGFBP1 (insulin like growth factor binding protein 1)
- HUNK (hormonally up-regulated Neu-associated kinase)
- PMPCA (peptidase, mitochondrial processing subunit alpha)
- EMC7 (ER membrane protein complex subunit 7)
- DNTTIP2 (deoxynucleotidyltransferase terminal interacting protein 2)
- ARID5B (AT-rich interaction domain 5B)
- CALM1 (calmodulin 1)
- GNAI3 (G protein subunit alpha i3)
- CCR9 (C-C motif chemokine receptor 9)
- CASP1 (caspase 1)
- CCDC59 (coiled-coil domain containing 59)
- UBE2C (ubiquitin conjugating enzyme E2 C)
- CD44 (CD44 molecule (IN blood group))
- ATAD2 (ATPase family AAA domain containing 2)
- PRDM5 (PR/SET domain 5)
- EDEM3 (ER degradation enhancing alpha-mannosidase like protein 3)
- EN1 (engrailed homeobox 1)
- AAGAB (alpha and gamma adaptin binding protein)
- TG (thyroglobulin)
- CACNA1I (calcium voltage-gated channel subunit alpha1 I)
- APMAP (adipocyte plasma membrane associated protein)
- LAP3 (leucine aminopeptidase 3)
- ARHGAP33 (Rho GTPase activating protein 33)
- FERMT2 (FERM domain containing kindlin 2)
- DTNA (dystrobrevin alpha)
- ARHGAP35 (Rho GTPase activating protein 35)
- LIMCH1 (LIM and calponin homology domains 1)
- ADAMTS8 (ADAM metallopeptidase with thrombospondin type 1 motif 8)
- RAD50 (RAD50 double strand break repair protein)
- ITGA5 (integrin subunit alpha 5)
- PHKB (phosphorylase kinase regulatory subunit beta)
- CLCNKB (chloride voltage-gated channel Kb)
- ATP6V0A1 (ATPase H+ transporting V0 subunit a1)
- ATP2B3 (ATPase plasma membrane Ca2+ transporting 3)
- WASHC3 (WASH complex subunit 3)
- CARMIL1 (capping protein regulator and myosin 1 linker 1)
- C6orf62 (chromosome 6 open reading frame 62)
- ITM2B (integral membrane protein 2B)
- KIF18B (kinesin family member 18B)
- ERG (ETS transcription factor ERG)
- AURKA (aurora kinase A)
- LSM14A (LSM14A mRNA processing body assembly factor)
- UBQLN2 (ubiquilin 2)
- CALU (calumenin)
- EIF5A (eukaryotic translation initiation factor 5A)
- NPM3 (nucleophosmin/nucleoplasmin 3)
- VPS26C (VPS26 endosomal protein sorting factor C)
- KCNMA1 (potassium calcium-activated channel subfamily M alpha 1)
- CEP72 (centrosomal protein 72)
- SPEN (spen family transcriptional repressor)
- CLN8 (CLN8 transmembrane ER and ERGIC protein)
- EPHX2 (epoxide hydrolase 2)
- NPM1 (nucleophosmin 1)
- RAD51C (RAD51 paralog C)
- ENPP1 (ectonucleotide pyrophosphatase/phosphodiesterase 1)
- UTP14A (UTP14A small subunit processome component)
- APOE (apolipoprotein E)
- CDC14B (cell division cycle 14B)
- DCAF11 (DDB1 and CUL4 associated factor 11)
- ANKRA2 (ankyrin repeat family A member 2)
- HAVCR1 (hepatitis A virus cellular receptor 1)
- CLEC7A (C-type lectin domain containing 7A)
- SHTN1 (shootin 1)
- NOX4 (NADPH oxidase 4)
- BMP15 (bone morphogenetic protein 15)
- NPBWR2 (neuropeptides B and W receptor 2)
- DERA (deoxyribose-phosphate aldolase)
- MAU2 (MAU2 sister chromatid cohesion factor)
- GFAP (glial fibrillary acidic protein)
- DR1 (down-regulator of transcription 1)
- DDB1 (damage specific DNA binding protein 1)
- HNF4G (hepatocyte nuclear factor 4 gamma)
- ATOSB (atos homolog B)
- TCFL5 (transcription factor like 5)

Down-regulated or lower (56):
ABI2 ACSL5 ADAM17 AHSP APOC4 ASGR2 ATP6V1D BNC2 BRCA2 C2 CA5BP1 CAMK2B CAPNS1 CAPRIN1 CD84 CDKN2A CENPE CHRNA2 CNTN2 COQ8A CRNN DHTKD1 DLGAP1 DNASE2 DPH2
DTNB DUS1L DUSP1 EID1 EVX1 FPGS GATA2 GRIN1 H2BC5 HCG4 KAT6A LAGE3 LMX1B LSR NIPSNAP1 NPC1 NUP62 PKLR RAB27A SCARB1 STAT5B TOR4A VAT1 WASF3 ZNF783
ZNF787 ZNF79 ZNF862 ZNHIT2 ZNHIT3 ZNHIT6
